Organism: Rattus norvegicus
Source: Enrichr library DrugMatrix
Set type: genes differentially expressed in rat or human cells and tissues after a compound
Resource: https://ntp.niehs.nih.gov/drugmatrix/

Up-regulated or higher (275):
Abcb10, Abcc1, Abcc4, Abi1, Actr10, Adap2, Add3, Adipor2, Adora3, Agtrap, Agxt2, Ahdc1, Alcam, Ankra2, Anp32a, Araf, Arhgef12, Asxl1, Atp2b1, Atp5f1a, Avpr2, Baat, Bach1, Banf1, Bcr,
Bend5, Bmpr2, Brd2, Camk2g, Camk2n1, Capn15, Casr, Cavin1, Cbx6, Ccdc86, Ccnt2, Cd47, Cdc42, Cdc50a, Cdk19, Cdkn1c, Cfl1, Chd4, Chst10, Chst2, Cideb, Cisd2, Clcn1, Cldnd1, Cnot8,
Copz1, Cpd, Cpne3, Creg1, Csde1, Ctsl, Cul3, Cxxc5, Cyp26b1, Dao, Dapk1, Dcn, Ddx24, Ddx6, Desi2, Dgkg, Dlgap4, Dnajc3, Dusp2, Dyrk2, Ednrb, Eif3a, Enpep, Eps8, Espn,
Etv5, F5, Fbln5, Foxa3, Fst, Galm, Galnt2, Gapvd1, Gclc, Gda, Ghdc, Glod5, Glul, Gpatch8, Gpha2, Gpr21, Gsta2, Gsta3, Hadh, Hand1, Hao2, Hectd1, Hip1, Hipk2, Hmga2,
Hrg, Hspa8, Igfbp5, Il33, Il6st, Inhbe, Ints13, Irf2bpl, Isg20l1, Itm2c, Kcna2, Kdm5b, Klf4, Klf6, Klf7, Klf9, Kmt2b, Kmt2e, Kmt5a, Lamp2, Lman1, LOC302085, LOC682217, Loxl2, Lrp6,
Maf, Mag, Magt1, Map3k12, Marcks, Mau2, Mecom, Med1, Mef2a, Mgat3, Mgll, Mmp2, Mpp1, Mrpl16, Mrpl18, Mrpl45, Mrps5, Msi2, Msl2, Mtarc2, Mtdh, Mtmr9, Mxd4, Mycbp2, Myo9b,
Nap1l1, Ndufb8, Nedd4, Nf1, Nfib, Nlgn2, Nptxr, Nr2f2, Nrep, Nt5e, Nup214, Oxr1, P4ha1, Pabir1, Pacc1, Paics, Palm2akap2, Papola, Papolb, Papss1, Pccb, Pcmtd2, Pdlim5, Pdp2, Pdpk1,
Pecr, Pgap2, Pgap6, Pias1, Plagl1, Pnrc1, Popdc2, Ppargc1a, Ppp1r1a, Ppp3ca, Ppp4r3a, Prelid1, Psma4, Psma6, Psmd4, Ptprj, Pts, Pum1, Pxmp4, Qki, Rab8b, Rabl6, Rai14, Rbbp7, Rbm25l1,
Rbms3, Rhoa, Rnf166, Rnls, Rpl32, Rpp14, Rps10, Rps17, Rps19, Rps3a, Rps8, Rrp7a, Rsbn1, Sars1, Scn4a, Secisbp2l, Sert1, Sertad2, Slc17a5, Slc22a12, Slc25a30, Slc25a52, Slc29a3, Slc4a1, Slc4a4,
Slco1a8, Smad5, Smndc1, Son, Spon1, Src, Srrm2, Stat3, Stt3b, Stx4, Stx7, Dst, Syt17, Tacr1, Tcf4, Thnsl2, Tmed7, Tmed9, Tmem256, Tns1, Tpp1, Tpt1, Trappc5, Trio, Trrap,
Tsc22d2, Tsc22d4, Tsn, Tspyl4, Tubb4b, Txnip, Ube2b, Umod, Uqcrc2, Uqcrh, Utp3, Uty, Vps51, Wbp1l, Wbp2, Wdfy1, Wdr37, Ybx1, Zbtb7a, Zcchc7, Zdhhc20, Zdhhc3, Zeb1, Zfp462, Znrf1

Down-regulated or lower (325):
Aadat, Abhd14b, Abhd17c, Acaa1b, Acaa2, Acadl, Acox1, Acsl3, Acsm2, Acss2, Acy1, Adi1, Adss2, Agrn, Ahcy, Ak4, Akr1a1, Akr7a3, Aldh6a1, Amfr, Ankrd13c, Anpep, Apoe, Apoo, Arf4,
Arl8b, Aspa, Atg12, Atp5f1c, Atp5f1d, Atp5mc1, Atp5mc3, Atp5pb, Atp5po, Atp6ap2, Atp6v0e2, Atp6v1a, Bkgd, Bpnt1, Bri3, Bsg, Btf3, Bzw1, C13h1orf115, C18h18orf32, Calb1, Calm3, Calml4, Canx, Ccdc47,
Ccn2, Ccni, Cd74, Cdh1, Cdipt, Cdo1, Cela1, Chpt1, Cib1, Cisd1, Clta, Cltc, Cltrn, Cmbl, Cmpk1, Cndp1, Cnn3, Coa5, Copb2, Cotl1, Cox5a, Cox7a2l, Cox7b, Cpeb4, Crtap,
Cryz, Csrp1, Cstb, Ctsh, Cux1-ps1, Cyb5a, Cycs, Dcxr, Ddc, Decr1, Defb1, Dhtkd1, Dio1, Dmgdh, Dnaja2, Dpp4, Dpp7, Dstn, Dusp3, Dusp7, Dynlt3, Echs1, Eci3, Ehd1, Eif4g2,
Epcam, Ethe1, Etnk1, Ezr, F3, Faap24, Fbp1, Fhl1, Fmo1, Fn3k, Folr1, Fth1, Fxyd2, G6pc1, Gabarap, Galnt11, Gamt, Gatm, Gc, Gclm, Gdi2, Gk, Gnb1, Gpx3, Grhpr,
Grpel1, Gspt1, Gstp1, Gstt3, Guk1, Haao, Hacl1, Herpud1, Hexa, Higd2a, Hnmt, Hprt1, Hsbp1, Hspe1, Iah1, Ibsp, Immt, Ints14, Ip6k1, Ivns1abp, Jup, Kansl2, Kgd4, Kiaa1191, Pnp,
Krt7, Lactb2, Lamp1, Lamtor1, Ldhal1, Ldhb, Ldhd, LOC103690178, LOC690109, Lrp2, Lrpap1, Macir, Maf1, Marchf6, Mcee, Mdh2, Me1, Mesd, Mfn2, Mgst1, Micos10, Mif, Mpc1, Mpst, Mrfap1,
Mrpl28, Mrps33, Msmo1, Msrb1, Mtch2, Mtmr6, Myh9, Nae1, Nap1l4, Nat8f3, Ndel1, Ndrg1, Ndufa10l1, Ndufa5, Ndufb10, Ndufb11, Ndufb5, Ndufs7, Nedd4l, Nek7, Nherf1, Ninj1, Nit2, Nnt, Npc2,
Nudt16l1, Nudt4, Odc1, Osgin1, Oxa1l, Pah, Pck1, Pgam1, Pgk1, Pgrmc1, Phb2, Phldb1, Pkig, Pklr, Plac8, Plau, Plbd2, Plekhb2, Plpbp, Pnpla2, Ppfibp1, Ppp1cb, Ppp2ca, Ppp2cb, Prdx1,
Prdx2, Prph, Psat1, Psma1, Psmc4, Ptgr2, Ptpro, Rab11a, Rab17, Rab29, Rack1, Ran, Ranbp1, Rbm39, Rbp1, Rbpms2, Ren, Retsat, Rfk, RGD1561181, RGD1564906, Rheb, Rida, Rin2, Rnasek,
Rnf10, Rnf5, Rnps1, Rpl10, Rpl29, Rps15, Rps6, Rtcb, Rtl8a, Samm50, Sccpdh, Sdcbp, Sdhb, Sdhd, Sec11a, Sec31a, Selenop, Serp1, Sh2b1, Slc19a1, Slc22a1, Slc22a2, Slc25a10, Slc25a3, Slc27a2,
Slc2a5, Slc35b3, Slc37a4, Slc38a2, Slc3a1, Slco1a1, Snrnp27, Snrpb, Snw1, Snx3, Snx5, Snx6, Sod1, Sostdc1, Spp2, Ss18, Ssr2, Stau1, Stmn1, Stmp1, Sumo3, Swi5, Tagln2, Taldo1, Tbc1d14,
Tff3, Tfrc, Tgoln2, Tm9sf2, Tmed2, Tmlhe, Tnfsf12, Tpm4, Tprg1l, Tsc22d1, Tsc22d3, Tst, Txn1, Uap1l1, Ube2z, Ubqln1, Upb1, Uso1, Vdac2, Vdac3, Wdr1, Ybx3, Ywhag, Zfand6, Zfp638

Gene list: Rifampin-99 mg/kg in CMC-Rat-Kidney-1d
